# DVL1

Organism: Homo sapiens
Source: Harmonizome dataset LINCS L1000 CMAP CRISPR Knockout Consensus Signatures
Set type: gene perturbation
Association: gene-gene associations by differential expression of gene A following perturbation of gene B
Measurement: gene expression by L1000 assay

dishevelled segment polarity protein 1. DVL1, the human homolog of the Drosophila dishevelled gene (dsh) encodes a cytoplasmic phosphoprotein that regulates cell proliferation, acting as a transducer molecule for developmental processes, including segmentation and neuroblast specification. DVL1 is a candidate gene for neuroblastomatous transformation. The Schwartz-Jampel syndrome and Charcot-Marie-Tooth disease type 2A have been mapped to the same region as DVL1. The phenotypes of these diseases may be consistent with defects which might be expected from aberrant expression of a DVL gene during development. [provided by RefSeq, Jul 2008] (NCBI Entrez Gene Database, 1855)

Increased expression (250):
HSPB1, AKR1B10, HSPB8, HOXC6, SRC, FGFR1, HPGD, ALDH1A1, FHL1, ADGRG2, DKK1, FIS1, NEAT1, ZNF721, PFDN4, TFF1, TSPAN13, HSPA1A, GCH1, TM4SF4, SCAF4, SULT1C2, ITPR3, AIM2, NPTX2,
GOLGA8A, CCL19, GCNT3, RPS27L, EEF1A2, LYZ, CYP3A5, AKR1C3, CXCL12, SPOCK1, ADH1B, CTSE, PLA1A, L1CAM, CDKN1A, RGS5, KRT20, AKR1C1, ZBTB20, HOXB7, TFF2, UGT2B28, NOTCH2NLA, GLS, APOD,
DCHS1, GNG11, ZNF160, ATP8B1, LPIN1, ABCC2, ABCB1, RUFY2, SPRED2, IL13RA2, RABEP2, FBXW12, AKAP8, TUBB2A, CCNG2, ARL14, MGP, BEX1, SPINK1, NPIPB3, GULP1, GRK5, BMP4, NR0B1, S100A10,
IGFBP5, COL4A3, SPINK2, TAC1, CLTB, ASPH, TCF7L2, RNF128, RBPMS, HACL2, ADGRG6, POLR2D, ASS1, UGT2B15, JAM3, PAN2, IL18, ANXA5, HMGCS1, GNG12, BMP2, PNISR, ENPP2, ETFB, PSMD4,
NRCAM, S100A4, COL15A1, HSPA6, RUFY3, LGALS4, GPX3, MMP3, CHAC1, FGF13, HAUS2, DCT, HSPH1, AGTR1, THUMPD1, ADIPOQ, ARMCX1, CLU, REV3L, PTGS2, DMTF1, MALL, PRR11, RHOB, CIDEC,
REG3A, C1S, CCN3, FBXO11, CHGB, HACD2, MATN2, REG1A, SASH1, BIRC3, AKR1C2, DIP2A, SMC1A, DPYSL2, CLDN18, EPB41L3, CRYBG1, GPA33, PSCA, ANXA10, RIPOR2, ZFAND5, NPY1R, CCNA2, PLPP1,
CTSA, POLR1B, CKS2, HEBP2, IKBKE, HSD17B2, CCL21, NFASC, TTR, KCNJ16, TMEM135, GLB1L2, TM4SF20, PKD1P1, ABCC3, PHLDA3, MSANTD2, MFAP5, APOB, ALOX15B, LSM5, TTC17, RALGPS2, MUC2, PLOD2,
METTL9, PLIN1, PLA2G2D, CYP26B1, ACAA2, ZNF611, PDK4, CALML5, RBM26, PAQR3, BHMT2, PDE10A, APOH, F5, CHORDC1, FCF1, OFD1, ARHGAP17, UBR4, MZT2A, PLEKHM1, TCF7, BMP7, CHMP2B, NKTR,
DDIT3, DUOX2, S100A7, NLRP1, FSTL1, MFSD1, CCT3, GUSBP3, CD200, ATP2A3, ALB, HSPA8, CHRDL1, PTPRM, UGT2A3, LMO3, ZC3H13, SPTBN1, TGFBI, GRAMD1B, RHOF, PEX11A, LACTB2, PELI1, TRIB3,
PGAM1, SLIT1, TYRP1, GYG2, SCGN, HTR2B, RAB3B, PSAP, SCD5, RANBP2, CHGA, PPM1B, ORC6, VPS13A, NCOA2, ITM2C, EEF1D, SPINK4, MAP4K4, EIF5B, B4GALT6, ANXA13, TPTE, SOD3, DYNLL1

Decreased expression (250):
TACSTD2, SSBP2, RNF167, LTF, ADO, RGCC, SLPI, AQP3, PLBD1, CA2, SLC39A8, ENC1, AUTS2, ANOS1, S100A8, LAPTM5, CFB, CYP4B1, IFITM1, LRRC17, FJX1, FGFR3, LRIG1, FCGR2A, MUC16,
GJA1, CELSR1, SNCA, HS2ST1, TPM4, GLUL, CHST2, CNTN1, NR2F1, SERPINI1, DIPK1A, LAMP3, GPM6A, KRT23, S100A2, COPS7A, KRT17, KRT5, CLDN10, LCP1, ALOX5AP, NREP, S100A9, EHF, TNFAIP6,
EXPH5, ADORA2B, WNT5A, EIF5, EPHX1, SDC2, PEA15, RAD23B, ZNF395, SFRP4, TRPS1, DCAF10, BPI, CCR1, SCGB2A1, PPM1H, STXBP2, CSRP3, COL4A5, CEACAM8, GANAB, MLF2, MNAT1, WFDC2, BTG2,
C5AR1, AQP4, CD9, DOCK4, SELENBP1, GPR37, DAXX, CKAP4, TSPAN5, FPR1, SOX9, TM6SF1, GRB7, HP, PJA2, IGFBP2, FOXC1, GALNT7, NIBAN1, MMP8, GFAP, AMMECR1, WDR41, SRR, TSPYL5,
ST6GALNAC5, CCDC6, STAT3, TREM2, ALOX5, CHKB, SLA, SCGB1A1, KLK11, KRT6A, OLR1, SORL1, HEY1, ENPP4, HTRA1, PITX3, ITGAM, TMEM184B, CD74, MNDA, FCGR2B, AK4, FKBP10, HSD11B1, RRAGA,
ARMCX2, SLC25A11, PRPF4, HLX, AQP9, KLF5, CLEC5A, PCSK6, CARMIL1, DEFA4, BACE1, SLC15A2, CPM, DDX11, CRISP3, SPIN1, NDRG2, PIK3R1, PDP1, SLC22A4, PAPSS1, SPOCK2, PLAT, THEMIS2, SPON1,
TARBP1, SH3YL1, SET, SATB2, MARCHF6, FCER1G, C3AR1, HAMP, ACP5, FXYD3, EGR2, ST6GAL1, OAT, ESRP1, MLF1, BCL3, NAA15, IFITM3, DIRAS3, NCF2, GPER1, CLDN3, ARID4A, CNTNAP2, ID4,
COL5A1, PRMT1, LPAR1, COQ8A, M6PR, GPM6B, MMP11, PLAUR, ABCG1, CFI, KRT14, CD53, AHCYL1, CSTA, ERMP1, RPS6KA2, PRRG4, PIP5K1A, YBX3, IFI44L, MICAL2, GTF2H4, CSNK2B, MTRR, GUCY1B1,
ANP32A, YME1L1, WASL, PARP8, SAMSN1, CRK, SLC1A3, PLA2G12A, SEC14L2, KRT19, TFRC, ALDH6A1, MSLN, MAPK14, PSTPIP2, FGR, PHB2, MSR1, GMNN, POLE3, CLC, PAK1, CHST7, MT3, PRAME,
AGT, ZFYVE9, DBP, FCGR3B, TMOD1, CLNS1A, TESMIN, DSP, NUCKS1, TMEM45A, ARG1, RNASE1, BRD2, SORT1, RAB25, EREG, CDK14, GGCT, CCL13, LTBP1, GTF2I, BBOX1, PTK7, TEAD4, CADPS2

Link: https://ncbi.nlm.nih.gov/gene/1855
